Set: Omeprazole (sodium)_SW 1271
Species: Homo sapiens
Database: Harmonizome dataset Tahoe Therapeutics Tahoe 100M Perturbation Atlas
Description: Omeprazole (sodium) perturbation in SW 1271 cell line (Tahoe Therapeutics)
Set type: drug perturbation
Association: gene-drug perturbation associations by differential expression of gene following drug perturbation
Measurement: gene expression by RNA-seq

Increased expression (100):
- TAF1D (TATA-box binding protein associated factor, RNA polymerase I subunit D)
- TOP2A (DNA topoisomerase II alpha)
- NAMPT (nicotinamide phosphoribosyltransferase)
- GOLGA4 (golgin A4)
- MATR3 (matrin 3)
- SLC2A3 (solute carrier family 2 member 3)
- ATP13A3 (ATPase 13A3)
- TPX2 (TPX2 microtubule nucleation factor)
- DNER (delta/notch like EGF repeat containing)
- MIS18BP1 (MIS18 binding protein 1)
- CENPF (centromere protein F)
- CKAP5 (cytoskeleton associated protein 5)
- HNRNPU (heterogeneous nuclear ribonucleoprotein U)
- KIF5B (kinesin family member 5B)
- WAC (WW domain containing adaptor with coiled-coil)
- NUP58 (nucleoporin 58)
- SPTBN1 (spectrin beta, non-erythrocytic 1)
- CHD1 (chromodomain helicase DNA binding protein 1)
- DSCAM (DS cell adhesion molecule)
- NFAT5 (nuclear factor of activated T cells 5)
- ANLN (anillin, actin binding protein)
- MSN (moesin)
- SRP54 (signal recognition particle 54)
- RBM39 (RNA binding motif protein 39)
- GIGYF2 (GRB10 interacting GYF protein 2)
- RNF145 (ring finger protein 145)
- ARIH1 (ariadne RBR E3 ubiquitin protein ligase 1)
- MKI67 (marker of proliferation Ki-67)
- DIAPH3 (diaphanous related formin 3)
- ZNF292 (zinc finger protein 292)
- TOP2B (DNA topoisomerase II beta)
- BIRC2 (baculoviral IAP repeat containing 2)
- STAT1 (signal transducer and activator of transcription 1)
- UBQLN1 (ubiquilin 1)
- SMC4 (structural maintenance of chromosomes 4)
- YWHAE (tyrosine 3-monooxygenase/tryptophan 5-monooxygenase activation protein epsilon)
- TFG (trafficking from ER to golgi regulator)
- CKAP2 (cytoskeleton associated protein 2)
- EEF2 (eukaryotic translation elongation factor 2)
- ECT2 (epithelial cell transforming 2)
- PJA2 (praja ring finger ubiquitin ligase 2)
- CEP295 (centrosomal protein 295)
- NAV2 (neuron navigator 2)
- WDPCP (WD repeat containing planar cell polarity effector)
- TXNRD1 (thioredoxin reductase 1)
- PAPOLA (poly(A) polymerase alpha)
- TAS2R14 (taste 2 receptor member 14)
- ARHGEF12 (Rho guanine nucleotide exchange factor 12)
- TENT2 (terminal nucleotidyltransferase 2)
- APOLD1 (apolipoprotein L domain containing 1)
- SEC23A (SEC23 homolog A, COPII component)
- PIAS1 (protein inhibitor of activated STAT 1)
- CAPRIN2 (caprin family member 2)
- HILPDA (hypoxia inducible lipid droplet associated)
- SGO2 (shugoshin 2)
- BUB1 (BUB1 mitotic checkpoint serine/threonine kinase)
- COPB1 (coat protein complex I subunit beta 1)
- SPAG9 (sperm associated antigen 9)
- MRE11 (MRE11 double strand break repair nuclease)
- WDR43 (WD repeat domain 43)
- PBX3 (PBX homeobox 3)
- PDS5B (PDS5 cohesin associated factor B)
- ANXA1 (annexin A1)
- FAM13A (family with sequence similarity 13 member A)
- NCKAP1 (NCK associated protein 1)
- TNPO1 (transportin 1)
- LRRFIP2 (LRR binding FLII interacting protein 2)
- SNX13 (sorting nexin 13)
- HIVEP2 (HIVEP zinc finger 2)
- CNOT1 (CCR4-NOT transcription complex subunit 1)
- PSME4 (proteasome activator subunit 4)
- ATP11B (ATPase phospholipid transporting 11B (putative))
- G2E3 (G2/M-phase specific E3 ubiquitin protein ligase)
- ZBTB10 (zinc finger and BTB domain containing 10)
- DHX15 (DEAH-box helicase 15)
- AHCTF1 (AT-hook containing transcription factor 1)
- NUP153 (nucleoporin 153)
- ASPM (assembly factor for spindle microtubules)
- NSD2 (nuclear receptor binding SET domain protein 2)
- MARCHF6 (membrane associated ring-CH-type finger 6)
- MBNL2 (muscleblind like splicing regulator 2)
- XPO1 (exportin 1)
- PCNX1 (pecanex 1)
- ZFR (zinc finger RNA binding protein)
- KIF4A (kinesin family member 4A)
- TBK1 (TANK binding kinase 1)
- IPO5 (importin 5)
- NAP1L1 (nucleosome assembly protein 1 like 1)
- AKAP10 (A-kinase anchoring protein 10)
- RB1CC1 (RB1 inducible coiled-coil 1)
- TPR (translocated promoter region, nuclear basket protein)
- TBC1D5 (TBC1 domain family member 5)
- SRPK2 (SRSF protein kinase 2)
- TNKS (tankyrase)
- HSP90AB1 (heat shock protein 90 alpha family class B member 1)
- BUB3 (BUB3 mitotic checkpoint protein)
- EPAS1 (endothelial PAS domain protein 1)
- MMAB (metabolism of cobalamin associated B)
- ITCH (itchy E3 ubiquitin protein ligase)
- IARS1 (isoleucyl-tRNA synthetase 1)

Decreased expression (100):
- TPT1 (tumor protein, translationally-controlled 1)
- ZC3HAV1 (zinc finger CCCH-type containing, antiviral 1)
- GAPDH (glyceraldehyde-3-phosphate dehydrogenase)
- TMSB10 (thymosin beta 10)
- VIM (vimentin)
- HSP90B1 (heat shock protein 90 beta family member 1)
- SLC38A2 (solute carrier family 38 member 2)
- ZBTB20 (zinc finger and BTB domain containing 20)
- HMGA2 (high mobility group AT-hook 2)
- ANGPTL4 (angiopoietin like 4)
- SLC25A37 (solute carrier family 25 member 37)
- MTHFD1L (methylenetetrahydrofolate dehydrogenase (NADP+ dependent) 1 like)
- DST (dystonin)
- LDHA (lactate dehydrogenase A)
- ZSWIM6 (zinc finger SWIM-type containing 6)
- FNDC3B (fibronectin type III domain containing 3B)
- SVIL (supervillin)
- UACA (uveal autoantigen with coiled-coil domains and ankyrin repeats)
- RAI14 (retinoic acid induced 14)
- SDC4 (syndecan 4)
- FMN1 (formin 1)
- SERPINE2 (serpin family E member 2)
- PHLDB2 (pleckstrin homology like domain family B member 2)
- LRRFIP1 (LRR binding FLII interacting protein 1)
- HSPA5 (heat shock protein family A (Hsp70) member 5)
- ENO2 (enolase 2)
- ACTG1 (actin gamma 1)
- AHNAK (AHNAK nucleoprotein)
- CD44 (CD44 molecule (IN blood group))
- ERC2 (ELKS/RAB6-interacting/CAST family member 2)
- KCNMA1 (potassium calcium-activated channel subfamily M alpha 1)
- N4BP2L2 (NEDD4 binding protein 2 like 2)
- PNRC1 (proline rich nuclear receptor coactivator 1)
- PLOD2 (procollagen-lysine,2-oxoglutarate 5-dioxygenase 2)
- THSD4 (thrombospondin type 1 domain containing 4)
- RIGI (RNA sensor RIG-I)
- SMYD3 (SET and MYND domain containing 3)
- DCBLD2 (discoidin, CUB and LCCL domain containing 2)
- SH3KBP1 (SH3 domain containing kinase binding protein 1)
- S100A10 (S100 calcium binding protein A10)
- BMPR2 (bone morphogenetic protein receptor type 2)
- PODXL (podocalyxin like)
- JMJD1C (jumonji domain containing 1C)
- DPYD (dihydropyrimidine dehydrogenase)
- UBE2E2 (ubiquitin conjugating enzyme E2 E2)
- ANXA2 (annexin A2)
- CALM1 (calmodulin 1)
- PRKCA (protein kinase C alpha)
- DDX60 (DExD/H-box helicase 60)
- ASPH (aspartate beta-hydroxylase)
- PTMA (prothymosin alpha)
- RPL31 (ribosomal protein L31)
- JARID2 (jumonji and AT-rich interaction domain containing 2)
- LOC112694756 (uncharaterized LOC112694756)
- INTS6 (integrator complex subunit 6)
- NALCN (sodium leak channel, non-selective)
- EGR1 (early growth response 1)
- ATXN1 (ataxin 1)
- RABGEF1 (RAB guanine nucleotide exchange factor 1)
- SETX (senataxin)
- ERBIN (erbb2 interacting protein)
- ERRFI1 (ERBB receptor feedback inhibitor 1)
- ABTB2 (ankyrin repeat and BTB domain containing 2)
- ARHGEF28 (Rho guanine nucleotide exchange factor 28)
- GPC6 (glypican 6)
- SEMA3C (semaphorin 3C)
- SAMD4A (sterile alpha motif domain containing 4A)
- RPL37 (ribosomal protein L37)
- MT2A (metallothionein 2A)
- SERPINE1 (serpin family E member 1)
- CD55 (CD55 molecule (Cromer blood group))
- BTG1 (BTG anti-proliferation factor 1)
- GNPDA1 (glucosamine-6-phosphate deaminase 1)
- WSB1 (WD repeat and SOCS box containing 1)
- EXT1 (exostosin glycosyltransferase 1)
- RPL35A (ribosomal protein L35a)
- COL5A1 (collagen type V alpha 1 chain)
- TANC2 (tetratricopeptide repeat, ankyrin repeat and coiled-coil containing 2)
- MARCKS (myristoylated alanine rich protein kinase C substrate)
- BICD1 (BICD cargo adaptor 1)
- TM4SF1 (transmembrane 4 L six family member 1)
- PMEPA1 (prostate transmembrane protein, androgen induced 1)
- FBXO11 (F-box protein 11)
- HLA-B (major histocompatibility complex, class I, B)
- DDX17 (DEAD-box helicase 17)
- TIMP1 (TIMP metallopeptidase inhibitor 1)
- AEBP2 (AE binding protein 2)
- MAP4K4 (mitogen-activated protein kinase kinase kinase kinase 4)
- ZBTB7A (zinc finger and BTB domain containing 7A)
- NPAS2 (neuronal PAS domain protein 2)
- GPC5 (glypican 5)
- PRSS23 (serine protease 23)
- DLGAP4 (DLG associated protein 4)
- IMMP2L (inner mitochondrial membrane peptidase subunit 2)
- EFNA5 (ephrin A5)
- ITPRID2 (ITPR interacting domain containing 2)
- RPL19 (ribosomal protein L19)
- LMO7 (LIM domain 7)
- RDX (radixin)
- ARHGAP5 (Rho GTPase activating protein 5)
